CPC006 MCF7 6H-BRD-K60219430-10.0
Homo sapiens, Enrichr library LINCS L1000 Chem Pert

Set type: genes differentially expressed after treatment with a drug or compound
Resource: https://clue.io/

Up-regulated or higher (39):
- AICDA (activation induced cytidine deaminase)
- AMACR (alpha-methylacyl-CoA racemase)
- CA12 (carbonic anhydrase 12)
- CDC20 (cell division cycle 20)
- NVL (nuclear VCP like)
- BHLHE40 (basic helix-loop-helix family member e40)
- NOTCH1 (notch receptor 1)
- CDH3 (cadherin 3)
- BUB1 (BUB1 mitotic checkpoint serine/threonine kinase)
- SPP1 (secreted phosphoprotein 1)
- AKAP13 (A-kinase anchoring protein 13)
- ARHGAP28 (Rho GTPase activating protein 28)
- NAXD (NAD(P)HX dehydratase)
- ZWINT (ZW10 interacting kinetochore protein)
- ADH5 (alcohol dehydrogenase 5 (class III), chi polypeptide)
- ARID5B (AT-rich interaction domain 5B)
- C2orf72 (chromosome 2 open reading frame 72)
- ESR1 (estrogen receptor 1)
- COPZ1 (coat protein complex I subunit zeta 1)
- CIZ1 (CDKN1A interacting zinc finger protein 1)
- ABCA1 (ATP binding cassette subfamily A member 1)
- BTF3P11 (basic transcription factor 3 pseudogene 11)
- GRM1 (glutamate metabotropic receptor 1)
- ATN1 (atrophin 1)
- C2CD5 (C2 calcium dependent domain containing 5)
- ITPR1 (inositol 1,4,5-trisphosphate receptor type 1)
- CLTA (clathrin light chain A)
- TRIM13 (tripartite motif containing 13)
- COL1A1 (collagen type I alpha 1 chain)
- EP400 (E1A binding protein p400)
- ACAA2 (acetyl-CoA acyltransferase 2)
- ASRGL1 (asparaginase and isoaspartyl peptidase 1)
- DLGAP4 (DLG associated protein 4)
- BATF (basic leucine zipper ATF-like transcription factor)
- ATXN10 (ataxin 10)
- CBFA2T2 (CBFA2/RUNX1 partner transcriptional co-repressor 2)
- CCZ1 (CCZ1 vacuolar protein trafficking and biogenesis associated)
- CLPX (caseinolytic mitochondrial matrix peptidase chaperone subunit X)
- DSG2 (desmoglein 2)

Down-regulated or lower (41):
ACBD3 ACTB ALDH1A2 ARMC8 ARMCX6 ARTN ASB1 ASGR1 ASGR2 ATP5MJ BABAM2 BTN3A1 CD84 CDKL5 CES3 COL4A6 COL5A1 CYP51A1 DAXX DMWD DUSP3 ERG FGF18 GAP43 GK
GPATCH3 GPR25 GRK3 GUCA2B HROB ITGB5 LSR MYL9 NUSAP1 OXCT1 PSME2 RPN1 TFDP1 TRAM2 TUBB6 ZC2HC1C
